Gene list: CPC016 A549 6H-nnc 711-10.0
Species: Homo sapiens
Database: Enrichr library LINCS L1000 Chem Pert
Set type: genes differentially expressed after treatment with a drug or compound
Resource: https://clue.io/

Up-regulated or higher (102):
- AAGAB (alpha and gamma adaptin binding protein)
- AAK1 (AP2 associated kinase 1)
- AOX1 (aldehyde oxidase 1)
- APMAP (adipocyte plasma membrane associated protein)
- ARHGAP11A (Rho GTPase activating protein 11A)
- ARID4B (AT-rich interaction domain 4B)
- CEP104 (centrosomal protein 104)
- CEP76 (centrosomal protein 76)
- CFAP68 (cilia and flagella associated protein 68)
- CHMP4A (charged multivesicular body protein 4A)
- COPS7B (COP9 signalosome subunit 7B)
- COPS8 (COP9 signalosome subunit 8)
- CPD (carboxypeptidase D)
- CPSF4 (cleavage and polyadenylation specific factor 4)
- CYP1A2 (cytochrome P450 family 1 subfamily A member 2)
- DBI (diazepam binding inhibitor, acyl-CoA binding protein)
- DICER1 (dicer 1, ribonuclease III)
- DLD (dihydrolipoamide dehydrogenase)
- DVL1 (dishevelled segment polarity protein 1)
- EXT1 (exostosin glycosyltransferase 1)
- FASTKD5 (FASTK mitochondrial RNA regulator 5)
- FNDC3A (fibronectin type III domain containing 3A)
- HSPA4 (heat shock protein family A (Hsp70) member 4)
- HUNK (hormonally up-regulated Neu-associated kinase)
- HUS1 (HUS1 checkpoint clamp component)
- ICAM2 (intercellular adhesion molecule 2)
- IDUA (alpha-L-iduronidase)
- IGF1R (insulin like growth factor 1 receptor)
- IGFALS (insulin like growth factor binding protein acid labile subunit)
- IGHM (immunoglobulin heavy constant mu)
- IGHMBP2 (immunoglobulin mu DNA binding protein 2)
- IGKC (immunoglobulin kappa constant)
- IL16 (interleukin 16)
- INO80B (INO80 complex subunit B)
- ITGA2B (integrin subunit alpha 2b)
- ITGA4 (integrin subunit alpha 4)
- ITGB1BP1 (integrin subunit beta 1 binding protein 1)
- ITPR1 (inositol 1,4,5-trisphosphate receptor type 1)
- JAG2 (jagged canonical Notch ligand 2)
- KAT6B (lysine acetyltransferase 6B)
- KAT8 (lysine acetyltransferase 8)
- KCNA3 (potassium voltage-gated channel subfamily A member 3)
- KDM4A (lysine demethylase 4A)
- KIF18B (kinesin family member 18B)
- KLHL26 (kelch like family member 26)
- KNG1 (kininogen 1)
- LDLRAP1 (low density lipoprotein receptor adaptor protein 1)
- LRP3 (LDL receptor related protein 3)
- LRTM1 (leucine rich repeat transmembrane protein 1)
- LSM14A (LSM14A mRNA processing body assembly factor)
- MARS1 (methionyl-tRNA synthetase 1)
- MEAK7 (MTOR associated protein MEAK7)
- MLEC (malectin)
- MSX1 (msh homeobox 1)
- MTHFD2 (methylenetetrahydrofolate dehydrogenase (NADP+ dependent) 2, methenyltetrahydrofolate cyclohydrolase)
- MYCBP2 (MYC binding protein 2)
- NAP1L1 (nucleosome assembly protein 1 like 1)
- NEU2 (neuraminidase 2)
- NPAS2 (neuronal PAS domain protein 2)
- NPEPL1 (aminopeptidase like 1)
- NPRL3 (NPR3 like, GATOR1 complex subunit)
- NR4A2 (nuclear receptor subfamily 4 group A member 2)
- NRXN2 (neurexin 2)
- NSUN7 (NOP2/Sun RNA methyltransferase family member 7)
- OGT (O-linked N-acetylglucosamine (GlcNAc) transferase)
- OSBPL7 (oxysterol binding protein like 7)
- P2RY2 (purinergic receptor P2Y2)
- PDK3 (pyruvate dehydrogenase kinase 3)
- PGAM1 (phosphoglycerate mutase 1)
- PHKA1 (phosphorylase kinase regulatory subunit alpha 1)
- PKLR (pyruvate kinase L/R)
- PLXNB2 (plexin B2)
- PNP (purine nucleoside phosphorylase)
- PPFIBP2 (PPFIB scaffold protein 2)
- PPIA (peptidylprolyl isomerase A)
- PPIC (peptidylprolyl isomerase C)
- PREPL (prolyl endopeptidase like)
- PTMA (prothymosin alpha)
- PWP1 (PWP1 homolog, endonuclein)
- PYGL (glycogen phosphorylase L)
- REEP4 (receptor accessory protein 4)
- RELB (RELB proto-oncogene, NF-kB subunit)
- RPA1 (replication protein A1)
- RREB1 (ras responsive element binding protein 1)
- SOS2 (SOS Ras/Rho guanine nucleotide exchange factor 2)
- SYNRG (synergin gamma)
- SYTL2 (synaptotagmin like 2)
- TALDO1 (transaldolase 1)
- TANC2 (tetratricopeptide repeat, ankyrin repeat and coiled-coil containing 2)
- TAPBPL (TAP binding protein like)
- TBC1D1 (TBC1 domain family member 1)
- TIMP3 (TIMP metallopeptidase inhibitor 3)
- TJAP1 (tight junction associated protein 1)
- USP15 (ubiquitin specific peptidase 15)
- WNT7A (Wnt family member 7A)
- WSB2 (WD repeat and SOCS box containing 2)
- YME1L1 (YME1 like 1 ATPase)
- YWHAE (tyrosine 3-monooxygenase/tryptophan 5-monooxygenase activation protein epsilon)
- ZSCAN5A (zinc finger and SCAN domain containing 5A)
- ZSWIM1 (zinc finger SWIM-type containing 1)
- ZWILCH (zwilch kinetochore protein)
- ZXDC (ZXD family zinc finger C)

Down-regulated or lower (65):
ABHD5, ADCY2, ADSS2, AKR1C1, ALPK3, AMPD2, AMZ2, ARFRP1, ARRB2, ASGR2, ATF7IP, BABAM2, C6orf62, C9, CACNB1, CASP10, CCDC92, CDKN1C, CDV3, CEBPE, CHI3L1, CIB2, COL8A1, CPS1, CPS1-IT1,
CSTF1, CTNND1, DENR, DEPDC5, DHRS2, DHRS9, DNAJC4, DNAL4, DNPH1, DPY19L2P2, DSCR4, EGOT, EIF1AX, ETHE1, GAPDH, GDI2, GOLPH3, GPATCH8, GULP1, GYG2, H4C4, HADHA, HADHB, HCG4, HHEX,
KNOP1, MYBL2, PRB1, PTGS1, PVRIG, SLC2A6, TMED10, TNFRSF4, VPS72, ZNF839, ZPBP, ZSCAN12, ZSCAN16, ZYX, ZZEF1
